# Carbidopa (monohydrate)_SW48

Organism: Homo sapiens
Source: Harmonizome dataset Tahoe Therapeutics Tahoe 100M Perturbation Atlas
Set type: drug perturbation
Association: gene-drug perturbation associations by differential expression of gene following drug perturbation
Measurement: gene expression by RNA-seq

Carbidopa (monohydrate) perturbation in SW48 cell line (Tahoe Therapeutics)

Increased expression (100):
PTMA P4HA1 CD36 AREG ANXA1 SERPINB1 PABPC1 HILPDA ZFP36L1 NDRG1 GPRC5A RPS6 KMT2C ERO1A TSC22D2 PHLDA1 MARK3 OXR1 FAM3C RAB6A GARS1 GBE1 PDIA3 DDIT4 EGR1
KDM6A NUP58 P4HB GOLGA4 GDF15 EREG RNF145 WAC RPS3 HSP90AA1 ARID4B NR4A2 PERP EPS8 PPFIBP1 RBPJ KTN1 MT1X RPS17 KMT2E RCOR1 FOSL1 IGF2BP2 SRRM1 COPA
DLG1 CCNL1 LOC102724023 IGFBP3 SREK1 CDC42BPB HSPA9 FXR1 RPL21 UBA6 RPL31 GAPDH NEMF USP3 SNX9 PDIA6 EEF1G GRID1 PPP2R5E HPGD LUC7L3 SLC2A1 UBE2K KLF3 TRAM1
DDB2 CYP51A1 RPS19 PNISR ECPAS HSPD1 RPS8 SETD5 TXNIP ENO2 RPL7A PNN ANKRD12 BAMBI KITLG EIF4G2 RPS13 ADAM9 PPP1CB GSK3B KLF9 THOC2 UBE3A VMP1 SRP54

Decreased expression (100):
CD55, EGFR, LMO7, HSPA5, LAMC2, LAMB3, ITGA2, TPT1, TXNRD1, FAT1, DYNC1H1, IMMP2L, RNF43, FHL2, SMAD3, FERMT1, MTAP, ACTN4, RAD51B, KLF6, EVA1C, SEPTIN9, LPP, NTSR1, KLF5,
PDE4D, TBC1D22A, NCEH1, DUSP4, RPS24, AHNAK, VCL, SLC5A3, RPL4, YAP1, ITPRID2, HDAC2, SGPP2, LOC112694756, TTC3, ANKRD10, TNS3, EZR, PRELID2, MSI2, AGAP1, HMGA2, HNRNPA2B1, EIF3A, AGO2,
SMYD3, HSPA8, SDC4, YWHAE, TOP1, TEAD1, TUBB, BMAL2, TET3, AKAP13, NAALADL2, HDLBP, CDK13, ARL6IP1, FRAS1, SIPA1L1, EXOC6B, RAB10, KDM3A, ADGRA3, OSBPL3, THSD4, NT5DC3, SQSTM1, HMGB2,
POLR2A, BRAF, TRIO, CTNNA1, SPATA13, DOCK1, EIF4H, ITGB1, RABGEF1, AXIN2, ARF1, RAD21, MAP4K4, CLTC, VPS37B, LRP8, TAS2R14, SERINC5, CUL1, DCBLD2, KIAA0040, EXOC4, DSPP, MKI67, AOPEP
